Organism: Homo sapiens
Source: Enrichr library LINCS L1000 Chem Pert
Set type: genes differentially expressed after treatment with a drug or compound
Resource: https://clue.io/

Up-regulated or higher (110):
ABCC3, ABCC6, ABCC8, ABR, ACOX1, ACTG1, ADCY2, ADH5, ADSL, ALDOB, ANP32A, ANXA2P1, ANXA2P2, APOF, ARFGAP1, ARID4A, ARSL, ASRGL1, ATP2C1, ATP6V1E1, BABAM2, BAX, BIRC2, C1orf116, C2CD2L,
CA14, CALU, CAPRIN1, CARTPT, CBLL1, CCL25, CCNC, CCND2, CD40, CDC14B, CDH3, CDHR1, CDV3, CFDP1, CHML, CLCNKB, CLIP1, CTRB2, CYP2W1, DAPK1, DKFZP434A062, DLEC1, DYRK2, EI24, ELP3,
ELSPBP1, EMX1, ENPP1, EPHX2, ESR1, EXOSC4, FAM168A, FBXL12, FBXO9, FCAR, FMO6P, FZD1, GJB3, GJD2, GREM2, GRID2, GTF2H3, GYS1, H2BC4, HCCS, HDC, HIGD1B, HK1, HMOX1, HNRNPA3,
HUNK, HUS1, IGFBP1, INKA2, JUN, KIAA0753, KIRREL1, KLK13, KRT16, KRT5, LSM14A, MNAT1, MTMR7, NR0B1, ODR4, OSM, P4HA2, PARP2, PIP4K2C, PPP2R5D, PTPN21, PTPRJ, RAD50, RARB, RFC2,
SHB, SHTN1, SLC27A3, SPAG4, SZRD1, TAF1A, TRIB3, TRIM13, VAPB, XPNPEP2

Down-regulated or lower (64):
- AIMP2 (aminoacyl tRNA synthetase complex interacting multifunctional protein 2)
- APOC4 (apolipoprotein C4)
- ARL1 (ARF like GTPase 1)
- ARL6IP1 (ARL6 interacting reticulophagy regulator 1)
- ARMH3 (armadillo like helical domain containing 3)
- ASGR2 (asialoglycoprotein receptor 2)
- ASH1L (ASH1 like histone lysine methyltransferase)
- ATP2A3 (ATPase sarcoplasmic/endoplasmic reticulum Ca2+ transporting 3)
- BBS7 (Bardet-Biedl syndrome 7)
- BMP1 (bone morphogenetic protein 1)
- BRCA2 (BRCA2 DNA repair associated)
- CCND3 (cyclin D3)
- CCR9 (C-C motif chemokine receptor 9)
- CD320 (CD320 molecule)
- CD68 (CD68 molecule)
- CDC16 (cell division cycle 16)
- CENPC (centromere protein C)
- CHMP1B (charged multivesicular body protein 1B)
- CNOT4 (CCR4-NOT transcription complex subunit 4)
- CNPY2 (canopy FGF signaling regulator 2)
- CNTFR (ciliary neurotrophic factor receptor)
- COG7 (component of oligomeric golgi complex 7)
- COL19A1 (collagen type XIX alpha 1 chain)
- CORO1A (coronin 1A)
- CPNE6 (copine 6)
- CRY2 (cryptochrome circadian regulator 2)
- CRYZL1 (crystallin zeta like 1)
- CTNNA1 (catenin alpha 1)
- CYFIP1 (cytoplasmic FMR1 interacting protein 1)
- DBR1 (debranching RNA lariats 1)
- DCAF8 (DDB1 and CUL4 associated factor 8)
- DCTN5 (dynactin subunit 5)
- DDR1 (discoidin domain receptor tyrosine kinase 1)
- DDX5 (DEAD-box helicase 5)
- DNAJC9 (DnaJ heat shock protein family (Hsp40) member C9)
- EGFL6 (EGF like domain multiple 6)
- EML3 (EMAP like 3)
- EPHA4 (EPH receptor A4)
- ERVMER34-1 (endogenous retrovirus group MER34 member 1, envelope)
- FHL1 (four and a half LIM domains 1)
- FHL2 (four and a half LIM domains 2)
- HFE (homeostatic iron regulator)
- HTR3A (5-hydroxytryptamine receptor 3A)
- IDH3B (isocitrate dehydrogenase (NAD(+)) 3 non-catalytic subunit beta)
- IKBKB (inhibitor of nuclear factor kappa B kinase subunit beta)
- ITCH (itchy E3 ubiquitin protein ligase)
- KCNJ5 (potassium inwardly rectifying channel subfamily J member 5)
- KIFBP (kinesin family binding protein)
- KPLCE (KPRP N-terminal and LCE C-terminal like protein)
- MTERF3 (mitochondrial transcription termination factor 3)
- NCK2 (NCK adaptor protein 2)
- NOTCH1 (notch receptor 1)
- P2RY2 (purinergic receptor P2Y2)
- PTK2 (protein tyrosine kinase 2)
- RAB27A (RAB27A, member RAS oncogene family)
- SBSPON (somatomedin B and thrombospondin type 1 domain containing)
- SCP2 (sterol carrier protein 2)
- SHC1 (SHC adaptor protein 1)
- SLC35F6 (solute carrier family 35 member F6)
- SMARCC1 (SWI/SNF related BAF chromatin remodeling complex subunit C1)
- TSR3 (TSR3 ribosome maturation factor)
- XBP1 (X-box binding protein 1)
- YRDC (yrdC N6-threonylcarbamoyltransferase domain containing)
- ZNF329 (zinc finger protein 329)

Gene set: CPC006 PL21 6H-ro 28-1675 ?-160.0
